Organism: Homo sapiens
Source: Enrichr library Sciplex Drug Perturbation Signatures 2025
Set type: genes differentially expressed after treatment with a drug or compound
Resource: https://jaspar.elixir.no/

Up-regulated or higher (498):
TRIM24, ZFHX2, PNISR, LPCAT1, C5, RSF1, KNTC1, RBMS2, RPL38, NRCAM, SMG9, HNRNPA2B1, OGDH, SLC38A1, LRP6, NUP93, GNG12, ARPC3, SLC35E3, RBL1, SPIDR, LSM4, TUBA1C, DAZAP1, CDK5RAP2,
IGF2BP2, NME7, POTEF, HMGA1, SLC38A6, MBOAT7, UQCRH, GTF2H3, HSPB1, ANXA1, ECHDC2, RBMX, FTH1, SF3B2, SLC27A2, AKR1B10, RAB31, TAX1BP1, ZFP36L1, U2AF2, AKR1C3, UBE2E3, CACNB4, EIF6, PSMD14,
SPG7, ASCC1, FANCI, GLG1, POLK, SUPT20H, RESF1, GPSM2, JAZF1, NUSAP1, ACTN4, CFAP44, GRAMD1B, GTF2A2, AGFG1, MCM4, EPS8, OSBPL1A, HSPH1, CFH, NUP58, ZNF483, DENND1A, TGFB2, BCL2L1,
DNMT3B, EIF4E, CYP4F3, MAPKAP1, AHNAK, CAMSAP2, PLP2, EDN1, TTC23, MAP3K13, SYT1, QSER1, AMBRA1, NPM1, RPL11, NBEAL1, SLC37A3, MYO10, HNRNPU, SCD, SND1, SHROOM3, UBL4A, SLC25A45, CEMIP2,
PDAP1, RBM15, LAPTM4B, WWC1, GIT1, RDX, H2AC6, KAT6A, AUP1, ARRB1, CENPK, NFIA, NCOR2, DCBLD2, OSBP2, ARHGAP11B, KANSL1, ARHGAP21, AKR1C1, LIMS1, CTNNA3, MED13, ETNK1, PDE4B, BMP2K,
ITCH, FLNB, TASOR2, AHI1, KMT2A, SPC24, SMURF1, LMBR1, PRPF38B, HDAC9, KNL1, MIOS, KLF5, ZMYM4, PPP1R12A, RAB10, SMARCA2, MACF1, GPC6, TNS3, SATB2, GINM1, AHDC1, KIFC3, KRR1,
IMMP2L, EIF4G1, ARHGAP18, XPO6, MPG, TBC1D4, DCLK2, DNA2, CLU, UGGT2, CEP128, PRSS3, SEC22A, KMT2C, FLNA, CBL, ATP2C1, JAK2, FADS2, HELLS, IL17RA, SEMA3C, SET, CUEDC1, JAK1,
PRICKLE2, KRT18, EHD1, POLR1A, YWHAE, C1S, DIAPH3, TBC1D14, CCT3, TRAK1, MYO1E, SMC6, CNOT1, TRIM16, CALD1, E2F1, ASPM, TAPBP, WDR11, FARS2, EEF2, ARL6IP1, PTK2, CUL1, MUSK,
ERBB2, PDS5A, WNK1, LPP, TARBP1, KIF2A, MEIS2, USP25, ARMH3, SCD5, S100A10, CAMK2D, TPR, SEPTIN9, CCNJL, TPD52L1, XPO5, INTS7, PBRM1, CDC27, RFX3, SLC22A23, ACIN1, LRRC75A, XPR1,
ZCCHC8, KPNA2, GAPVD1, FKBP8, HSPA8, KRIT1, EFR3A, EPB41L4A, POLA1, CNKSR3, MAP2K4, LRP12, RBM25, KIF16B, TBC1D5, DDX11, AKR1C2, PSPC1, GFRA1, KRT19, USP49, FAM120A, METTL15, MGME1, UBE2E2,
POLR2E, ANKRD11, NAA10, PLEKHA1, EXOC6B, MEGF9, PTPRJ, DSTN, SLC38A10, CYRIB, SMC4, TAOK1, ATP2A2, TMEM156, SLC35F2, MKLN1, TGIF1, COMMD4, ZMYND8, APPL2, PKM, GCNT2, WWOX, PPFIA1, FIGN,
RALA, RPL10A, SMYD3, ERC1, PLD3, AURKB, CADM1, CELSR2, OPN3, TSC22D2, MFF, DIP2B, POLE, CAPZA2, PHACTR4, MKI67, TANC2, SNX13, XRCC3, TEAD1, TNFSF15, RBM14-RBM4, TAF15, CREB1, XRRA1,
DAG1, SOCS6, ROCK1, ERC2, STIL, GRIN2B, TGFB1, MAP4K4, GAPDH, EZH2, UBE2H, STOX2, CSRP1, QTMAN, CLMN, HERC4, NCOA6, TUBB, TRAM1, PHGDH, ZNF235, ZRANB3, BRD7, TMEM135, NMRAL1,
ANKRD17, UGDH, FBXO16, MRC2, NSD3, COP1, IGF2BP3, PRC1, ATXN2, ATAD2, MPRIP, PARG, BRIP1, PLPP1, AGPAT4, YIPF3, NME1, PSMD1, PLCH1, NOP58, KNOP1, NFYC, NDUFS8, PKN2, ASPH,
MTOR, XRCC1, NAP1L4, SPAST, ARL6IP5, UBA2, SFMBT1, EIF5B, NUCKS1, NCAPD2, RRP36, WDR45, RREB1, RHOBTB1, DKC1, MTDH, TNFAIP8, ZC3H3, PPP6R3, PHACTR2, NEK7, ANLN, MZT2B, ATP5F1B, NRG1,
LARP4, EPB41L2, TCF7L2, RABGAP1L, CYP24A1, CARHSP1, MED12L, AOPEP, NAA15, ARHGAP24, RBM47, SPTBN1, CD24, R3HDM2, CANX, HNF1A, ATXN7, BIRC6, STRBP, TPI1, APRT, PAFAH1B1, E2F3, GTF2I, TLR1,
MYO1B, MRTFA, ZNF142, CYB5B, PRKCE, SMAD3, MYL6, USP40, TICRR, AKAP11, NR3C1, LETM1, FAT1, MAP2K2, SSR2, BBS9, RPS6, ACVR1, KDM3B, PEX26, CLIP1, MAP2K1, RCN1, KLHL5, QSOX2,
HS2ST1, SRSF10, CALM2, TMEM41B, CMIP, PRKDC, SPECC1, BACH2, DIP2A, PTPRM, NUDT5, ATRX, MAP4, GALNT2, RAD51B, SF3B5, TUBA1B, DARS2, LRRC20, DSCAM, FLOT1, UTRN, TOR1AIP2, MLLT3, SBF2,
KRT8, GLIS3, PRRC2C, ZWILCH, ANXA2, NEIL3, SUPT16H, NCOA3, VEZT, TUFM, ILF3, KLF12, PPP3CA, SOS2, MAML3, KHSRP, AHCTF1, B4GALT5, CCNYL1, RPL36A, PTOV1, ENO1, DDRGK1, HDAC3, BRCA1,
PTPN12, ALDH1A1, FOXM1, PLCE1, LRBA, BUD23, SAMD1, RPS3A, H4C3, DHCR24, RALGPS2, TLN1, MAP3K10, PRKCA, NUP160, COL5A2, PACSIN2, MBD5, LHFPL2, CHCHD3, MFSD6, GDI2, MAP7

Down-regulated or lower (500):
N4BP2L2 RPS17 RPL15 NSMCE4A RPS27 CCDC91 NFX1 VDAC2 THSD4 PTGR1 COPA CACNA2D1 SUZ12 LIMCH1 GOLGA4 PDXDC1 RPL28 TMSB10 RPS3 EGFR ACYP2 TRPM7 GPD2 LPGAT1 NLN
FOSL1 NEDD4 ST6GAL2 USP14 APP ARID1B DHX57 DOCK9 NCOA2 LRRFIP1 ATXN1 HEATR5A AP2B1 SMG6 C2CD3 RPL37A SHLD1 PXMP2 PCNX2 PSEN1 HMGCS1 FAM107B TNRC6B SUMF1 ZNF638
SLC7A5 WDFY3 SIL1 CA12 RPL8 NFIB LDLRAD3 AGO2 CAPZB NCOR1 MON2 ARHGAP26 SVIL THADA ZBTB4 LIPH LITAF SCFD1 BCL7B DOP1B KIAA0319 GPCPD1 NR1D2 STK24 ATXN3
KLF3 PRKD2 FUS SLTM ITGB1 DNM2 VTI1A CERS6 CAB39 HGD ALDH3A1 NF1 HSPG2 GON4L PCDH9 S100A4 TMED10 RPS29 RPL35 UBA52 RNF216 SMOC1 PRDX4 CAPNS1 THSD7A
PELP1 SYAP1 CSGALNACT1 RPL19 TUT7 BCAT2 EXT1 EMSY GABRB3 GPRC5A MYADM RNASEK HERC1 BAZ2B NEDD4L SGMS1 GTF3C2 ARL15 CACNA1D ACSL3 RPLP1 KRT7 S100A11 RBM6 SPACA6
CD44 GNPDA1 HDLBP ZFAND6 EXOC2 SLC39A11 EIF3A CYBA RPL13A TCP11L1 NUCB1 RAB1A FAF2 YIPF4 YWHAQ FANCA SERPINE1 TFPI ACTR3 SPG11 CCNI TPM4 SLC7A1 MPHOSPH8 BMPR2
ATE1 MSI2 PTPRF SARAF ITGB4 ZFC3H1 EIF2AK3 COA1 EFNA5 PTCD3 URI1 ITPR2 LLGL2 HSP90B1 OPA3 AVPI1 ASXL1 NFE2L2 RABEP1 GALNT6 EIF3K NECTIN2 EVI5 NAA25 PRR14L
MPZ RASAL2 STAT3 CAMK1D VKORC1L1 CTSD IREB2 ARHGAP42 DGKD DENND4A AGPAT5 RPS4X TRIR SFTPA2 KIAA1671 SSH2 THRB SLPI MCPH1 YAP1 ENSA DNAH14 FBXL20 IGSF11 USP48
RAP1B MAP3K20 AQR TM9SF3 FANCD2 SEPTIN10 CCDC57 SMCHD1 AKAP12 CLDN2 PCGF5 LRPPRC SMARCA1 IRS2 CELSR1 SLC44A1 CALU NPC1 LRPAP1 QRICH1 PPARG PLCB1 FTL MTHFD1L ETV6
ZBTB20 CTNNB1 CNTNAP3B TTC28 SNAP25 COX8A DCAF6 KRT81 GCNT3 FMNL2 MAPK6 SLC23A1 LRMDA ADNP MUC5B PARP4 HECW1 ATP2B1 PFN1 HSP90AB1 SKA2 SEC13 METTL8 ESYT2 RIOK3
PDE8B PPP2R2A GAREM1 CBR4 HPCAL1 UNK BAIAP2L1 STK39 BPTF UBXN7 SLC35F3 YWHAZ CRTC3 NACC2 ADGRG6 IL6ST PLEC MBTD1 CNTN1 LGALS3BP DLGAP3 MLPH GPHN PSMB7 BBX
PARD3B PHC3 TTC39C DDX50 PIK3C2A XPO1 RNF19A SLC6A4 RPS7 NR4A1 TIMP2 NBEA ALDH3A2 JUP SKIL SH3D19 PSMD12 PHLPP1 PDIA6 SPG21 SRSF11 TRIP12 EHBP1 SCAI MAP3K14
NSMCE2 DGKG RPS2 MTCH2 DNAJC7 FAM222B RORA RPL29 HIP1 CPLX2 KYNU RNF213 HIPK2 FAM177A1 PDCD4 C2CD5 DENND5A SERPINA2 SLC22A3 FTO ARID4B ZSWIM6 ADGRA3 BMPR1B FHIT
VPS13C TRIP4 DENND5B XRCC5 RARS1 LRRC58 CDC42BPA NNMT ABCC3 FNDC3A ALCAM USP47 AP1G1 AUTS2 RPAP2 PSMF1 NAP1L1 INPP4B TATDN1 PDE4D APBB2 PDE3A TLE1 GOLGB1 SHLD2
EFTUD2 MIA3 SREK1 ACTR2 AMIGO2 TRAPPC12 SDCCAG8 PALS1 POM121 KHDC4 RALGAPA1 TCF25 CALR PMEPA1 TMOD3 RPS11 PLAUR CUX1 AKT3 RHPN2 PITPNA MTMR12 ELOF1 SLC16A4 MLXIP
FNBP1 BICC1 SRSF4 RPS19 VIM RAD18 IGSF1 SYNE1 OSBPL9 TNPO1 OPHN1 RNF145 PCSK5 DLG1 RBM39 ACAP2 ZBTB38 ASH1L LUC7L ELF3 RPS12 TMEM205 EP300 CPLANE1 TACC2
PHKA2 USP36 RBL2 CDKAL1 NSD1 LARGE1 HEATR5B UBE2R2 RAD23B KIF13A SLA2 PAK4 GPATCH8 DPP8 GPAA1 CTNNA1 PPM1G CPT1A UBE2D2 ITM2C MED13L ITSN2 MYO5A MYH9 RNF149
RUFY1 PRPF8 DNAAF9 FXYD5 USP6NL ZMYM2 PPP1R9A PLXNB2 WIPF2 PCM1 RNASE12 R3HDM1 EVA1C TBCB GMDS SEC23IP CHD1L SMAD2 LIN9 SYNRG TXNRD1 DNAJB14 EZR RBFOX2 SOS1
GOLT1A RALGAPA2 MTA3 VSIG10 FN1 AK1 AXL PER2 MAP1B ITGA3 SQSTM1 AKAP13 PIBF1 EXOC6 FRMD3 ZC3HAV1 EEIG1 SUPT6H CMSS1 RHEB TSPAN14 RABGAP1 TFDP2 FGB IDS
HELZ KHDRBS1 PAPPA MAPK8 SCMH1 RAB6A FNBP4 OLA1 GGA3 NINL ENOSF1 RTF1 PUM3 TM4SF1 CTPS2 MUC5AC COL4A5 PDE10A PARD3 INO80 PTEN CEBPZ JMJD1C UBE2D3 BNIP2

Gene list: A549 ENTINOSTAT 100NM 24H
